Organism: Homo sapiens
Source: Enrichr library LINCS L1000 Ligand Perturbations
Set type: genes differentially expressed after treatment with a ligand
Resource: https://clue.io/

Up-regulated or higher (140):
- CCNE2 (cyclin E2)
- BIRC3 (baculoviral IAP repeat containing 3)
- PIR (pirin)
- LGALS3 (galectin 3)
- SMS (spermine synthase)
- SRGN (serglycin)
- PSPH (phosphoserine phosphatase)
- ARID4B (AT-rich interaction domain 4B)
- EIF4B (eukaryotic translation initiation factor 4B)
- ASMTL (acetylserotonin O-methyltransferase like)
- IL1R2 (interleukin 1 receptor type 2)
- NQO1 (NAD(P)H quinone dehydrogenase 1)
- PLXNA1 (plexin A1)
- PAPSS2 (3'-phosphoadenosine 5'-phosphosulfate synthase 2)
- RAD51C (RAD51 paralog C)
- TRBC1 (T cell receptor beta constant 1)
- FHOD3 (formin homology 2 domain containing 3)
- IL7R (interleukin 7 receptor)
- MT1F (metallothionein 1F)
- GPM6B (glycoprotein M6B)
- GALNT10 (polypeptide N-acetylgalactosaminyltransferase 10)
- FLRT2 (fibronectin leucine rich transmembrane protein 2)
- CAV1 (caveolin 1)
- UTP14A (UTP14A small subunit processome component)
- CAV2 (caveolin 2)
- TFF3 (trefoil factor 3)
- MAFB (MAF bZIP transcription factor B)
- TOX3 (TOX high mobility group box family member 3)
- FBLN1 (fibulin 1)
- SLC39A6 (solute carrier family 39 member 6)
- HSPA4L (heat shock protein family A (Hsp70) member 4 like)
- EPHX2 (epoxide hydrolase 2)
- LPCAT1 (lysophosphatidylcholine acyltransferase 1)
- UFM1 (ubiquitin fold modifier 1)
- PRPF4 (pre-mRNA splicing tri-snRNP complex factor PRPF4)
- FERMT1 (FERM domain containing kindlin 1)
- DMXL1 (Dmx like 1)
- CYB5B (cytochrome b5 type B)
- TXN (thioredoxin)
- NEFH (neurofilament heavy chain)
- ANO10 (anoctamin 10)
- CCN3 (cellular communication network factor 3)
- ETV5 (ETS variant transcription factor 5)
- SNRPE (small nuclear ribonucleoprotein polypeptide E)
- CHEK1 (checkpoint kinase 1)
- NR4A2 (nuclear receptor subfamily 4 group A member 2)
- TP63 (tumor protein p63)
- SEH1L (SEH1 like nucleoporin)
- G0S2 (G0/G1 switch 2)
- SLC4A1 (solute carrier family 4 member 1 (Diego blood group))
- EIF1AX (eukaryotic translation initiation factor 1A X-linked)
- ZW10 (zw10 kinetochore protein)
- MAFF (MAF bZIP transcription factor F)
- HMG20B (high mobility group 20B)
- C2CD2 (C2 calcium dependent domain containing 2)
- AKAP12 (A-kinase anchoring protein 12)
- PRPF3 (pre-mRNA processing factor 3)
- PDE4B (phosphodiesterase 4B)
- RCBTB2 (RCC1 and BTB domain containing protein 2)
- CRIM1 (cysteine rich transmembrane BMP regulator 1)
- ANXA5 (annexin A5)
- MT1HL1 (metallothionein 1H like 1)
- MED7 (mediator complex subunit 7)
- STEAP1 (STEAP family member 1)
- KLF4 (KLF transcription factor 4)
- MT1G (metallothionein 1G)
- SPRY2 (sprouty RTK signaling antagonist 2)
- NIP7 (nucleolar pre-rRNA processing protein NIP7)
- SPRED2 (sprouty related EVH1 domain containing 2)
- ZNF267 (zinc finger protein 267)
- C7 (complement C7)
- PSMC3IP (PSMC3 interacting protein)
- SNAPC1 (small nuclear RNA activating complex polypeptide 1)
- TMEM106C (transmembrane protein 106C)
- PFKFB3 (6-phosphofructo-2-kinase/fructose-2,6-biphosphatase 3)
- CRTAP (cartilage associated protein)
- ATF1 (activating transcription factor 1)
- NDRG1 (N-myc downstream regulated 1)
- PWP1 (PWP1 homolog, endonuclein)
- JRKL (JRK like)
- CALB1 (calbindin 1)
- TKTL1 (transketolase like 1)
- MMP12 (matrix metallopeptidase 12)
- MT1H (metallothionein 1H)
- ADIRF (adipogenesis regulatory factor)
- MMP19 (matrix metallopeptidase 19)
- SORBS3 (sorbin and SH3 domain containing 3)
- IRS1 (insulin receptor substrate 1)
- PPP2R5E (protein phosphatase 2 regulatory subunit B'epsilon)
- MT1X (metallothionein 1X)
- SACS (sacsin molecular chaperone)
- CCL19 (C-C motif chemokine ligand 19)
- TAX1BP1 (Tax1 binding protein 1)
- HEPH (hephaestin)
- GSTZ1 (glutathione S-transferase zeta 1)
- GOSR1 (golgi SNAP receptor complex member 1)
- WNT5A (Wnt family member 5A)
- IGFBP5 (insulin like growth factor binding protein 5)
- POLE2 (DNA polymerase epsilon 2, accessory subunit)
- PGK1 (phosphoglycerate kinase 1)
- CCL20 (C-C motif chemokine ligand 20)
- BMP2 (bone morphogenetic protein 2)
- NR2F2 (nuclear receptor subfamily 2 group F member 2)
- COL4A3 (collagen type IV alpha 3 chain)
- RGS13 (regulator of G protein signaling 13)
- MT1E (metallothionein 1E)
- PFKM (phosphofructokinase, muscle)
- AOX1 (aldehyde oxidase 1)
- KLF5 (KLF transcription factor 5)
- SPC25 (SPC25 component of NDC80 kinetochore complex)
- PSMD4 (proteasome 26S subunit ubiquitin receptor, non-ATPase 4)
- PLEKHA5 (pleckstrin homology domain containing A5)
- CEP57 (centrosomal protein 57)
- PFKP (phosphofructokinase, platelet)
- HERC1 (HECT and RLD domain containing E3 ubiquitin protein ligase family member 1)
- S100A11 (S100 calcium binding protein A11)
- PHLDA1 (pleckstrin homology like domain family A member 1)
- PRKCH (protein kinase C eta)
- GPI (glucose-6-phosphate isomerase)
- RCN1 (reticulocalbin 1)
- CTSH (cathepsin H)
- OBI1 (ORC ubiquitin ligase 1)
- FXYD2 (FXYD domain containing ion transport regulator 2)
- TMC5 (transmembrane channel like 5)
- NAV2 (neuron navigator 2)
- FBXO11 (F-box protein 11)
- ERBB4 (erb-b2 receptor tyrosine kinase 4)
- ACOT7 (acyl-CoA thioesterase 7)
- EZR (ezrin)
- CRYBG3 (crystallin beta-gamma domain containing 3)
- CXCL5 (C-X-C motif chemokine ligand 5)
- PRPS2 (phosphoribosyl pyrophosphate synthetase 2)
- MRE11 (MRE11 double strand break repair nuclease)
- GPX2 (glutathione peroxidase 2)
- ENO2 (enolase 2)
- CEP55 (centrosomal protein 55)
- SLC3A1 (solute carrier family 3 member 1)
- NFATC3 (nuclear factor of activated T cells 3)
- MYBL1 (MYB proto-oncogene like 1)
- STAG2 (STAG2 cohesin complex component)

Down-regulated or lower (154):
RAB11A, TGFBR3, BAMBI, SNHG14, CDK2AP1, MAPK13, SERPINA5, CCNG1, ME1, PLAGL1, PTP4A3, THBS2, TPD52, NDFIP1, L1CAM, FAM30A, MTDH, EIF2S2, DEFA5, DNAJC12, PCBP2, SCGB2A2, ARHGAP17, VGLL1, GNAS,
TMEFF1, ALOX5, SCG5, SCGB1D2, PSMA7, GCG, CHGB, YWHAB, DDX17, PTMA, TIMP3, TUBA1B, RGS5, CLIC3, CD200, PLA2G2A, RPS7, GUCY1A1, APOB, GGH, CALR, BEX4, DLK1, CCNI, MBP,
KRT6B, CEMIP2, TGFB1, EDN3, DIO2, SLC25A3, KCNH2, CD36, GTF3A, TCF4, LMO2, PSAP, SERPINI1, DHCR7, ADD3, IFNGR1, AKR1C3, TDO2, SPON1, CRIP1, ABLIM1, C3, AQP1, TUBA1A, PNOC,
EIF5A, CYP51A1, GPX3, MSLN, HEG1, SEL1L3, NUP210, SST, ANXA1, HACD1, HSP90AB1, EGFL6, UQCRQ, LAMP1, SCD, NELFCD, CYB5R2, EPCAM, TM4SF1, SEZ6L2, CLEC2B, MFAP5, DPYSL3, SCGB2A1, FN1,
TAL1, PCSK1, GOLGA8B, ASS1, IFITM3, ACTB, CASP10, GOLGA8H, PEG3, MGST2, LRIG1, RPN2, PTGIS, AREG, IL13RA2, PRSS2, KLK5, MYH10, TACSTD2, SLC5A6, KRT18, ATP5F1E, ADA2, FABP4, ZFP36L2,
MAP7, AKAP8L, SERPINA3, SLPI, CXADR, FAM171A1, KRT7, KCNS3, PGBD5, IFIT1, MKNK2, COL10A1, CLDN3, SOX11, RBP4, SERPINA1, H3-3B, SPARC, ASPN, PLAAT1, CD24, ITGB6, HOPX, RUBCNL, LAMC1,
AKR1B10, ALDH1A1, FABP7, LAMB1

Set: IL4-MDAMB231
